Gene list: CRCGN017_MCF10A.TP53.M_24H:A13
Species: Homo sapiens
Database: Harmonizome dataset Carcinogenome Chemical Perturbation Carcinogenicity Signatures
Description: pyocyanin 100.0 um perturbation at 24 h in MCF10A.TP53.M (Carcinogenome)
Set type: small molecule perturbation
Association: gene-small molecule perturbation associations by differential expression of gene following small molecule perturbation
Measurement: gene expression by L1000 assay

Increased expression (1000):
TICAM1, PTGS2, ABHD4, PHKG2, TIMP2, KLHL21, CHIC2, RELB, ABL2, DNAJB2, HMOX1, TP53BP2, AARS1, SQSTM1, STX1A, NPC1, PPP1R15A, CYTH2, MAFG, ZNF586, RBM6, CADM1, AP1G1, PLA2G15, PSMD2,
KCMF1, PLEKHM2, SPSB1, ARHGEF2, PGLYRP4, ATF3, RALA, FHL2, GABPB1, ELL, TXNRD1, KEAP1, COMP, HIVEP1, MACO1, TCP11L1, ALOXE3, FOSL1, AGPAT4, PNKP, FSHR, RFX3, NR1D1, MTHFD2, NRG1,
LOC128125814, ANKRD11, TBC1D17, SAP30BP, MYCT1, CLK3, BHLHE40, DLGAP4, SERPINE1, EIF2AK3, DUSP8, BRAF, TRIB1, SLC28A3, MMAB, CARS1, ZMYM5, AGTR2, HERPUD1, H2BC11, RND1, RSRC2, TNN, SNX16, INHBA,
AFF4, SMURF1, FAM110B, ST3GAL1, PODNL1, RASL10A, VAT1, FGF5, PPP4R4, ARID3B, KLHL24, CYP26A1, TEX12, BMP2, CYTH3, DCP1A, HBEGF, GLRX, RPA4, GPR50, PCDHB1, NOP53, ZNF280A, F2RL2, ZFPM1,
CLDN14, IST1, MTMR10, IL36G, RBP4, OVOL1, PYHIN1, DYRK3, HDAC5, ZNF442, IL11, TEX28, CCNL1, YOD1, OXSR1, CFAP68, HBP1, FSCN2, JUN, ALAS1, LIPF, CCNA1, MFAP3L, MELTF, KLC3,
CPLANE2, TRIM13, PLEKHM1, GTPBP10, EXOC6B, TNFRSF11A, GRPR, SHH, LIN37, RUNX1, TAS2R7, PMAIP1, ZNF550, MTNR1A, RRAGC, PTHLH, ZNF682, VEGFD, KCNH1, IGFBP3, TSPO2, H2BC17, DNAJB9, CDK3, TREX2,
LUC7L, PCDHB8, CXCL3, LOC100996750, IL36RN, ADGB, ZFP36, IFNA8, ADAMTS9, GCM2, SPTLC2, GID4, PTPN21, ZNF222, ZNF254, CTC1, H2BC14, SMNDC1, RFPL1, DLX5, PLA2G2F, TBPL1, ZNF80, PCDH17, IFRD1,
ZXDA, DNMT3A, CSGALNACT2, PSORS1C1, GNRH1, GAN, OR2B6, ADAM2, APOE, USH2A, NFKBIE, PPEF2, TSBP1, PDE6H, LCOR, FOS, GPATCH2L, PRDM1, TAF4B, MAGEB3, NDEL1, MYEF2, MROH9, ZNF674, ULBP1,
IFNA5, CYSLTR1, STON1-GTF2A1L, PREX2, IFNB1, ZBTB43, RAP1GAP, IGHMBP2, GCM1, FETUB, PPARD, LRRC8E, CDSN, FAM135A, DOCK5, ZXDB, PCDHGA11, LGALSL, CHRNB4, ADCYAP1R1, KDM5C, NOCT, BARX1, HMGA1, SPO11,
JHY, CIRSR, PHKG1, EFR3B, ABCC5, TAS2R9, ZNF157, EIF5A2, MIER2, LIN28A, CHIA, RGL4, BICRA, IL12A, ASCL3, ENTREP1, ALOX12B, ATF4, H2BC3, TTLL7, CLCN6, RMC1, PDGFA, TRIM49B, RGS20,
ATG13, ENAH, NRP2, MYL9, TRPC5, KLF8, STIMATE, IFNA21, IFNA2, IKZF5, TLL2, CABP5, SAGE1, OVOL3, EML1, ADARB2, KDM6A, BMP15, DNAAF8, GOLGA6B, IL33R, GSTT4, LRRC2, DAPK3, FGF8,
CPLX3, EMSY, GYPE, PAX4, OR2W1, CBLL1, PRH1-TAS2R14, TLK2, SLC25A30, FPGT-TNNI3K, CYP4F11, GAB2, AMOTL2, ZNF471, HDAC11, HOXB8, GMEB2, KLF7, OLAH, GABRA5, TGM5, TAS2R4, SLC38A7, ZRSR2, GNRHR,
PRDM9, KLHL25, NDOR1, FOXO3, FGF23, MAPRE2, IMPG1, KERA, ART4, LCE2B, AP4E1, TAS2R13, TRAF6, RAB6B, VEGFC, PDE6C, RNMT, ERO1B, EBLN2, CD55, LZTR1, GSC2, LMTK2, PHLDA3, SPTA1,
EYA3, OR12D2, IFT54, CRYBA4, GPR143, FSHB, RIPK2, DRD3, RGS6, INSRR, BTG4, SCN11A, FGF1, AJAP1, KRTAP9-9, GAREM1, BMP4, HYAL4, OR2J3, CDH9, FOXC2, VSX1, FXR1, SNAI1, PRELID3A,
KDM6B, TAL1, ABCC1, MTRF1L, LGALS13, SPACA1, PIWIL1, CRYBA1, GPR32, RGS16, SOX4, CIBAR1, KNL1, ISG20, TOP3B, SOX14, RIPOR1, PTTG2, PCDHGA1, TEX15, QSER1, RLF, IL19, SPMAP2, GLRA3,
HDLBP, SAMD4A, AGBL3, TAPT1, GP6, SEMA3D, SPAG9, PPP2R5B, TAS2R8, NPHP1, COLEC10, TBX6, PROP1, VSIG2, SH3BP5, ACRV1, BRDT, KRTAP2-3, PHAF1, PPARGC1B, TXNL1, DNAJB4, TUFT1, FAM13C, CDKL5,
FBXO40, RSF1, TMC7, FKRP, POU1F1, KIAA0408, ENPP1, GPLD1, CACNA1S, MAP4K4, GALR2, KCNE2, RDH8, ZNF81, SIGLEC6, RHOG, SNCA, LARP6, RDH16, LONRF3, GABRG3, GJB4, CDC34, SART1, ADM,
KLHL7, ZNF460, NEUROD4, CXCL2, NXF3, CEP170B, LRIT1, SLC2A14, GDF3, XIAP, HCRTR1, DOK5, GDI1, ACOXL, BCL2L10, ZFP91, RFX4, ANP32D, ALPG, SRSF4, MORC1, SSX1, CETN1, ACKR5, LINC02854,
COL8A2, DOT1L, KRTAP1-3, SEC24D, HCN4, OR1E2, THPO, MYRIP, RAD21L1, NTAN1, KLK14, OR1A1, ADGRB3, KCNC3, RUSC2, FLCN, CEBPG, GFRA4, GNG13, PEX5L, GARS1, TACR3, MYLK3, HRC, FSTL4,
MLNR, ZNF407, TCP10L, SNTG2, PSG11, TRIP10, ADCY10, FOXD3, MPL, PIGU, AMELX, CERS4, CSF1, CRISP3, DHX38, UBQLN3, PHF20L1, CNGB3, GPR68, FAM193A, UCMA, HCN2, ZC3H12A, CTAGE1, BPY2B,
SSTR1, FGF22, CPNE7, MAGIX, ZNF821, RAB30, RORB, NPBWR2, AOC2, GPC1, MYOC, CCDC144A, SIRT4, OR52A1, ZBTB33, EFNA2, CASR, ZNF780B, CNGB1, METTL22, OSER1, UBE2H, GADD45A, MID2, MYO5A,
NPC1L1, DRP2, CYP7B1, INSL6, SIX6, CDK11A, LGI2, KCNH6, ANKRD44, PPFIA2, MAP2K3, ZNF304, RBMXL2, BMPR2, LOC107987479, ZBTB7C, FRS3, OR2J2, EFCAB6, UGT2B10, OR1E1, OMP, GPER1, TMCC2, CSNK1E,
HMGXB3, FBXW10B, CHD6, CRX, DGKE, SLC2A1, C6orf89, RHAG, ONECUT1, KCNV1, B3GALT1, ANKRD34C, PGK2, OR7A10, BRSK2, CRHR2, HID1, ZKSCAN8, POU2F1, GPR176, CFHR5, FCHO1, CREB5, AIPL1, KIF5A,
CA5B, ANKRD37, GH2, LDLRAD4, PDGFRA, NCS1, CYLC2, ZNF549, MAGEB1, CBARP, AMBN, OTUD7B, ARMCX3, TLL1, PPP1R3A, ODAD2, ANGPTL2, ARL8B, ADAP2, TLX2, CER1, ATXN3L, RIOK3, OR10H3, MCF2L2,
GRIK3, H1-1, MC5R, CDKL1, VPS53, RAG2, TBR1, PLAUR, RRH, CNNM2, DMWD, ATXN3, PCDHA6, TIGD6, SMR3A, SLC9A3, HSPA6, H3-4, LEFTY2, IL26, ZNF613, FRMPD1, WDR33, ADAM18, GDF5,
ERBB4, GPR75, RFPL3, DLX6, RAB3B, UBXN7, STX4, NTN3, USP27X, PLIN2, PKP1, TOM1, GNAT1, CRISP2, MSH4, CA6, DNAJA4, NFE2L2, OR1D4, SKIL, SLC25A31, RAVER2, SLC9A1, PKD2L2, WRNIP1,
OLFML2A, GPR25, HPSE, PBOV1, ACBD3, PSG2, LRP12, AQP5, TGFB1I1, SPSB3, TOLLIP, TBCEL, FOXL1, ATP8B3, SNED1, ZBTB44, OPN1MW3, PSME4, GPR45, GPR63, PRSS53, LDHAL6B, ARHGAP28, SGCD, ATP1B4,
GRAP2, SMPD4, PRDM16, PI4KA, ZNF440, CNGA1, GGTLC1, SH2D3C, OR2F2, SPICE1, SLC3A2, TUBA8, TERT, SCN4A, HOMER3, KDM7A, WSB1, STAB2, BRCA2, RAB8B, RASAL2, MAST4, ZNF385D, RIPPLY3, FUT1,
UBTD1, ZNF234, DCTN1, FEZF2, MAGEC3, NOX3, AP5Z1, ADRA1A, BTC, VCPIP1, KLK10, BLZF1, WNT5B, TNP2, NDRG4, CDY1, ATP4B, ZNF195, KRT75, OR1D2, LYZL6, ADCYAP1, PNMA3, HECTD3, NFAT5,
NEUROG2, ADAM20, FEV, NPIPA6, HPSE2, ZNF155, SNAP29, VHL, PCYT1B, QPCTL, UBFD1, PALMD, PTPN14, SWAP70, KCNQ4, ZNF804A, PPARA, CDH20, MBD5, IL5RA, E4F1, IL9, ZNF286A, ZNF235, AFF2,
GLRA1, TAS2R16, DIAPH3, IMPG2, SPIN2A, IFNW1, OR2C1, GSG1, OR12D3, ZNF675, NACA2, FOXN1, THAP9, ZFP2, TEF, KRT12, FN3K, ADRB1, PLSCR2, SCN10A, NR6A1, KRTAP5-3, GDPD2, NPHS1, TSHR,
FOXB1, RANBP10, NOVA2, ZNF225, KRT33B, CYB5R2, H1-2, IFNA7, CNGA3, AANAT, HRK, PLAA, RNF17, KLHL36, DENND3, VPS50, ASMT, SOX1, NMUR1, COL11A2, KRT9, ACTN3, MYL7, NPPB, PAMR1,
BMP8A, GJA9, CUX1, MAPK12, RAX, DNASE1L2, CLCN7, FBN2, ADORA1, SETD5, KRT35, UBE2G1, MARK4, OPRK1, IFNA16, PDE12, ADAMTS20, MS4A5, MAPK8, HOXA3, GTPBP2, CCKBR, APOF, THBS2, PLEKHS1,
H2BC15, CYSLTR2, IL17F, HS3ST3B1, ESS2, IFNA6, LRIG2, SCG3, ARID5A, UBR4, PITPNM3, MASP1, SERTAD2, EVA1B, EPHA3, HSD17B6, MATN1, ZNF214, CHRNB3, KCNV2, GNAT3, CD80, LILRB5, LCN1, NEUROG3,
H1-5, VN1R1, UBAP1, FOXE3, LY6G6C, ARHGAP24, CLDN17, IFNA1, GJD3, SDC4, POU6F2, B3GNT4, CRLF2, RNF122, FERMT2, NEU2, SUMO4, ADRA1B, FOLR3, CACNA1C, TESK1, RB1CC1, DLGAP2, NGF, CYLC1,
TRIM10, GNGT1, NMBR, NPAS1, ZNF749, TAAR2, HCAR3, ARFGAP1, PHGDH, IL36R, GTPBP1, UNC13A, ADRM1, OR10C1, KDM5A, OPN1SW, RCVRN, NCR1, KIR3DL1, STK10, ANKS1B, FOXH1, DLX2, H2BC21, FRK,
DENND4A, SLC22A13, TNFSF15, TNFSF9, PRDM8, HNF4G, PLD2, ST8SIA2, KRT36, CHRND, IFNA10, PRKAB2, GLP2R, KLF6, TIE1, CRELD2, ALX4, ZNF391, CRYBB1, DCSTAMP, SUPV3L1, ADAMTS2, ITFG1, RHCE, ELOA2,
GPX5, HSP90AB1, UFD1, KCNB2, LRRN2, LMF2, FST, KRT86, CCDC33, RUNX1T1, BCL2L11, SLC2A3, CTNNA3, FABP3, ZNF548, ASCL2, GCC1, CYP1A1, ZNF358, CELSR1, CNNM1, OPRD1, GFI1B, MTMR7, GHRH,
TRPM1, PDGFB, PIGA, OMD, GABARAPL1, TSC22D2, PHEX, SLC35F5, CCDC9, INHBC, LUZP4, EMILIN2, CRISP1, TTC22, MED15, RASSF9, SHC2, ULK1, POMT2, KLHL26, RPE65, RXRG, CEP41, TFDP3, DNAH6,
CNTNAP3B, LONP1, INVS, CNTN2, ARID3A, BAMBI, NPY2R, REM1, BDKRB1, CYP7A1, KSR1, RHBDL1, GUCY2F, RAB40C, FZD1, OCM2, USP47, ADAMTS6, SLC4A5, TBX5, CFAP43, MOCS1, OR2H1, RNF25, RXFP3

Decreased expression (1000):
DDIT4, UQCR10, HDAC2, GLOD4, PARP1, TSEN2, TXLNA, HOXA5, UBE3C, PCNA, DERA, DCK, TARBP1, CCNB2, B4GAT1, C1QBP, ADO, CD58, UNC119B, KIF20A, LBR, TM9SF3, UBE2C, IARS2, POLR1A,
TIMM9, MYC, MAT2A, HAT1, CYCS, BLCAP, RRAGA, POLE2, COG2, ADH5, NUSAP1, ADI1, SESN1, SACM1L, CDK1, C2CD5, ACOT9, CRYZ, TSPAN6, PSMG1, ELOVL6, FAM216A, PLK1, HOXA10, CIRBP,
NLRP2B, INTS3, TUBB6, LCMT2, CCNA2, RUVBL1, MRFAP1L1, ARB2A, OXCT1, TASOR, CBR4, DLGAP5, CDC7, PSRC1, UBR7, PPIC, SLC22A5, SMARCD2, AURKA, STMN1, MGST2, DNAAF2, GET1, TRIAP1, PPA2,
PSMB8, COA3, CPNE3, PSME1, NIPSNAP1, RXYLT1, ABHD10, DCLRE1A, CDC20, THYN1, PIP4K2B, UBA3, SPPL2A, ACP6, SLC35A5, COQ2, TACC3, SLC26A2, SNX17, CENPA, AP5M1, MCMBP, TEFM, TCTA, SPTSSA,
CDC25B, TMX1, SELL, SHQ1, ACYP1, CAAP1, CEBPA, SNX6, GLCE, HSD17B11, OXSM, KHDC4, MCM3, ACTR3B, CDC23, PEX11B, RPA3, TXNDC9, TRIP13, HMGN1, NPR2, TOP2A, MAD2L1, BIRC5, NUDT6,
RANBP6, MRPL3, SUV39H1, CKAP2, RMI1, MNAT1, GNG10, SNUPN, ITGB3BP, PIMREG, CDK4, ANXA7, GLT8D1, MRPS14, FKBP3, ZNF83, GPD1L, DEPDC1, OXLD1, HMMR, PCBD1, MYO5C, ABCE1, FASTKD3, RLIG1,
LMNB1, MSMO1, GTPBP8, CSTF3, ERI2, CBX3, MKKS, TMEM168, C1GALT1C1, PMS1, MAT2B, PDSS2, SNX24, MAP3K5, VRK1, CRYBG1, LPGAT1, REEP5, TMEM50A, ICAM3, PLGRKT, PLS1, LY75-CD302, RWDD2B, IFIT5,
TCTN3, NUP37, TRAPPC12, MPZL1, AKAP11, STN1, SLC25A46, ENTR1, OSGEPL1, TRAPPC4, TMEM106B, DARS2, PRCP, UFM1, COMMD8, CTPS1, ZNHIT3, CDC123, RAD51C, GCA, BST2, SLC2A6, AIMP2, KRCC1, RIOX2,
ASF1B, EBNA1BP2, TSPYL1, SKIC8, MRPL17, POP5, PCTP, ZNF783, SDHC, TRIM6-TRIM34, FBXL5, DNAJC24, ZNF32, S100A4, TRMT5, ZBTB24, ASB13, CKLF-CMTM1, MYCBP, SLC30A9, EIF2AK2, CDCA3, TM9SF1, TTC27, FKTN,
PRKAG1, HMGN4, ALDH18A1, RYK, ACY1, CETN3, CHCHD7, SRPRB, SCML1, TGFBR2, NUP133, ACSF2, ACOD1, APOLD1, EAPP, CDKN3, GTF2E1, SEC23A, MDH1, XYLT2, SCYL3, EIF2B1, S100PBP, GIN1, PIGF,
ZNF189, PDHB, CST3, COX16, PRPS2, NUP42, ASTE1, XPNPEP1, WDR77, METTL4, WDR3, COX15, SNRPE, RARRES1, POLR3K, KIF4A, NT5DC2, STUB1, ATP5IF1, METTL1, BUB3, MCM6, FBXO9, BTN3A2, TM2D3,
CRLF3, CNPY2, ZDHHC6, MRPL46, ANKRD49, LRBA, DNAAF5, CCNC, APPL1, NHP2, TBP, ADGRE2, JPT2, FKBP5, SLK, GEMIN6, ZNF443, NDUFA8, PCYOX1L, ETFB, TRAPPC3, PBK, TRMT61B, PCF11, DCPH1,
UBE2G2, PDCD6, SRP9, RAB22A, PLAC8, TMEM35B, PRDX4, CDCA4, NSMCE4A, RACGAP1, WDR11, FANCF, TSPAN3, MRPS7, HACL2, IFITM3, ITGAE, KANSL1, ACSL1, ZNF302, INPP5F, ALG5, PSMA4, SPCS1, STOML2,
PUS7L, MAK16, HEXIM1, URI1, ZBED8, TOM1L1, TBC1D16, CUTC, TMEM33, PEX3, HDAC1, RPL26L1, MPHOSPH9, PIGP, ANXA2, SLC25A13, ATP5MC1, NOP16, CBY1, TMEM106C, FZD7, GALNT11, TRAPPC11, GEMIN2, CCDC90B,
ISOC1, INPP5A, RNASE7, SETMAR, PCMT1, DHRS4, SUPT16H, PSME2, PYROXD1, BLVRA, CHMP6, PPP1R8, SKP1, RNPEP, RBM14-RBM4, CUEDC2, SEC23IP, SLC1A1, COPZ1, DHRS11, TMEM14A, CDC25C, ALDH9A1, EPB41L4B, BBIP1,
IFITM2, HMGN3, MRPL33, PRKCB, OAT, PPID, RSAD1, NRIP1, SUOX, TSNAX, CHEK2, TMBIM4, LACTB2, GTF2A2, SSBP1, SCRN1, ALG6, WDR43, TRIM27, MFF, RCAN2, BLOC1S1, PON2, SERPINB6, MRPS30,
PARP4, MCM9, NOL11, MOGAT2, HACD3, TMCO1, SAMHD1, UBP1, PSMD10, GCSH, TMEM165, SYNE2, SGPL1, CYREN, FLOT2, ARPC5, PRPF4, CPVL, HDAC4, CEP43, TWF1, ANP32A, IGFLR1, ECHDC1, TBC1D9B,
NOC3L, GTF2H5, SPAG16, LDHD, GINS2, VAPB, NLRP4, XPO1, DSE, TTC19, SRSF3, BRCA1, BOLA1, PARP16, TM9SF2, SEPHS1, BBS10, ECHS1, RMDN1, ADGRG2, LSM2, NEDD8, METTL18, COASY, MRPL39,
HMGB2, RBM47, YWHAB, ORMDL2, RWDD3, ACTR10, ARL6IP5, XPA, PARG, CNDP2, GEMIN4, CCR7, SPC25, METTL8, IDH3A, DMXL1, PCSK7, TDP1, NIPSNAP2, HNRNPA2B1, SUCLG2, LGALS3BP, NPTN, CETN2, CKS1B,
SDHB, SH3YL1, DHTKD1, ATP5PF, FCER2, IRF2, OAS1, FRG1, TMEM134, TSPYL4, HINT1, TSPAN13, CIAPIN1, NACC2, MKRN2, CALM1, HSD17B10, TARBP2, PPP2R3C, PSME3, FUCA1, WDR82, PFAS, GPSM2, LYPLA1,
BCS1L, ZC3H4, TRIM44, AIMP1, SCML2, POLG2, METTL3, LAGE3, CYFIP2, DDX60, THAP11, LOC124908558, ARPC1A, AKR7A2, ATP5F1B, CD46, SCAP, MED28, CDC40, SORL1, TRIM52, SMPDL3A, AGPAT5, NDN, WASHC3,
TRMT11, AHR, MRPL16, APEX1, KANSL2, THAP12, RGS2, PCGF2, MED7, SRSF2, SLC50A1, ZNF185, GSTK1, PIGN, CENPS-CORT, BRCC3, PPIP5K2, HNRNPA0, FRAT2, HACD2, OAS3, LDLRAP1, GATB, ZWILCH, UNG,
LSM5, SLIRP, HEATR1, SRSF8, RPP40, TM2D1, ZMYM1, SPOCK2, DHFR, PDK4, MIDEAS, SRSF6, XPC, APEH, BAHCC1, DNAJC15, LYSET, LZTFL1, NUP107, FASTKD1, HNRNPF, NPC2, TOR1B, MVP, HOXA7,
LY6E, CEP55, PIK3R1, DET1, ADD1, SYPL1, IBTK, HEATR3, RNF14, CCNB1, SLC37A4, HLA-DRB3, UXT, DOLK, HSPA1A, COMMD3-BMI1, OIP5, GATD3, HMGB3, TMEM267, RBBP4, HYAL2, PAXIP1, TMEM43, CSTF1,
ATMIN, TSFM, SAMM50, PGM1, ATRAID, HSD17B8, ALG8, MAVS, PITRM1, MRPS35, CAB39, TMEM243, PPP1CA, UFL1, GGNBP2, MOAP1, MRPL58, ENTREP3, RETSAT, RAB11A, DENR, FAM111A, CLCC1, LIAS, NEIL3,
PMPCA, COQ4, LYRM2, CTSC, SPCS3, MPHOSPH10, NPY, WDR37, STOM, DDX46, PIBF1, DPH2, TFB2M, SEMA4D, ZBTB38, TSC22D3, POLR2K, GZMK, ATP5F1C, CBR1, CCT3, NEK9, SRSF9, RAB5B, CSTF2T,
RBM12, CDCA8, MARCKSL1, GRSF1, RWDD1, IPCEF1, TBC1D4, NIF3L1, CCT7, SNRNP40, PDSS1, FKBP14, MPV17, ZNF274, NCAPG2, PRELID3B, ERLIN1, RFC4, SMYD2, DAZAP2, MOGAT1, IFI44L, WSB2, UROS, AASDHPPT,
SRSF7, PDCD2, MCRS1, GNL3, TSPAN31, TMEM185B, ATP5MC3, NFYB, EPHB2, TMEM109, POLR2G, ZBED5, LAMTOR2, PAFAH1B3, ASPM, GGPS1, RHOT1, CTR9, COLGALT1, MFAP3, AP1AR, PAGR1, LEPROTL1, YTHDF2, CPT2,
GSTA4, SNX10, TFAM, RIDA, LSM3, BBS1, RAN, ANAPC5, IMPACT, NCBP2, SEC61A1, NHLRC2, CD164, NOL8, H2AZ1, CCDC47, SYNRG, ELP5, HOXA10-HOXA9, THTPA, TMEM230, BRD3, BET1, PPM1F, PRMT5,
RBM23, EXTL2, BRD3OS, SPDL1, RNF130, RBM8A, CHRDL1, DPY19L4, FKBP9, NAE1, CASD1, MTG1, DCPS, ISG20L2, CDK20, MRM2, RBP1, BCKDHB, NUP43, SPATA20, ADSL, ZNF318, GPN3, SLC27A2, RBKS,
TMEM187, HIGD1A, COQ3, CLN5, SCGB1D1, TCEAL1, PRMT3, CNTRL, TOR1A, CSE1L, RESF1, KLRC1, TIA1, P3H4, BMPR1A, HNRNPR, NCKAP1, ACSL5, RIOX1, NPM3, ICE2, NDUFC1, MEPCE, NDC80, PHB1,
SNX3, RPP38, ZNF544, MRPS16, TATDN2, ASF1A, CISD1, GAR1, COX11, DEK, SNRNP25, DZIP1, SKAP2, STARD7, OSTM1, SOX11, PROS1, HOOK1, RAB13, MAGED1, CD302, HMGB1, DLAT, CCNG1, HSPB1,
EIF5, ANKRA2, KDM3B, PEX12, ARMCX5, RBL2, POGLUT1, EXOSC9, FLT3, PNPO, HNRNPAB, APRT, FAM3C, RWDD2A, PTCD3, COG7, CCL19, PLSCR1, VBP1, QDPR, COQ9, FABP5, PTTG1, AKAP7, AGPAT1,
COPS4, NIT2, USP14, MRNIP, RABEPK, DDX52, LAMC1, PEF1, OGFOD1, SEPSECS, DCP2, ZNF226, FASN, KBTBD4, HLTF, TMCO6, PEBP1, WDR5B, PAIP1, GRPEL1, KIAA0586, GSPT2, SMARCE1, SUB1, CBX6,
TSEN34, MRPL15, DCTD, GOLPH3, DGUOK, CMPK1, POLR2F, DDOST, MSL1, CUL1, F8A2, DAG1, SHOC2, STARD13, IFITM1, NDUFB3, TRIOBP, MACROH2A2, NSA2, MLH3, LSM4, HSBP1, LETMD1, G3BP2, TMEM126B,
DDX50, MAGEF1, DYNLT3, MMP24-AS1-EDEM2, RPL36AL, PPCS, BTN3A1, TIMM13, SPTLC1, SF3A3, ARMC8, UBE2K, TTC12, DUS1L, NME4, TGFBI, CCT5, DYNLT1, FOXO4, ERLIN2, SLC25A20, XRCC5, SLF2, NME1, NABP2,
TIPRL, NME3, URB2, VPS45, PRKCH, ARF3, MRPS33, SNRPG, CCT4, MRPS22, CBX5, HPS6, CTSO, SLC35E2B, EIF6, ANXA4, SREK1IP1, GPR183, UTP20, BABAM2, NNT, IDI1, AURKB, CASP6, NME7,
TRMT1L, HSPE1, DCTPP1, GMPR2, ADRB2, FASTK, FAM114A2, MPHOSPH6, LIMA1, DDX1, NDUFB6, TMEM9B, DPYSL2, PTGES, VDR, RER1, HNRNPH2, FEN1, PTER, DPY19L1, NUCKS1, FPGT, ADAR, UNC50, PEX7,
MCCC2, UBB, SLC35D2, MLEC, ZFP30, HSD17B12, FASTKD5, LARP7, PRPF8, NDRG3, RPS6KA3, LEMD3, GNS, TIPIN, GOLM1, MED23, TRMT13, EML4, TMEM177, NDUFS2, ANXA6, CAND1, TRIP6, MTHFD1, PEX19,
TMEM100, RFC5, MRTFB, CCDC25, SLPI, MIS12, G3BP1, AUH, SELENOF, TUBG1, FAM8A1, GGH, OAS2, NME6, TTC31, USP33, PEX10, GOLGA3, CAPZA2, DCAF6, TMPO, SDHAF3, AKAP10, CENPU, POLE3
